LJP008 HA1E 24H-belinostat-0.37
Homo sapiens, Enrichr library LINCS L1000 Chem Pert

Set type: genes differentially expressed after treatment with a drug or compound
Resource: https://clue.io/

Up-regulated or higher (109):
AAMDC, ABCC3, ABHD4, ACOT7, ADGRG2, AHNAK2, AKAP12, ALDH1A2, ANG, AREG, ARL4C, BAD, BRD4, BTG1, CCDC6, CCDC85B, CCNG2, CEACAM5, CHMP1B, CHST15, CITED2, CLDN3, CLNS1A, CXADR, DACH1,
DHRS7, DNAJC12, EAPP, EFHD1, EFNB2, ENPP1, FADS1, FAM8A1, FOXO4, FYN, GAS1, GLRX, GRK5, GSTA4, GULP1, H2BC12, HEBP1, HOXA10, HOXA5, HSD17B2, IDS, IGFBP3, IGHM, IMPA2, IRS2,
ITM2A, JARID2, KRT23, LEPROTL1, LIPA, LRRC1, MEF2C, MEIS1, METRN, MMD, MTDH, NFIL3, NHERF1, NID1, NOSIP, NPY1R, NR2F2, NRGN, NRIP1, NTS, OSR2, PEG10, PEG3, PLAAT3, PLIN2,
POLD4, PRAF2, PRKAR2B, PROM1, RAB11FIP1, RB1CC1, RGS2, RNF167, RPS4Y1, RRS1, RTN2, S100A14, SEPHS2, SGCE, SKAP2, SLC1A1, SLC5A6, SPIB, SPON1, SPTSSA, SST, TACC1, TFF1, TIPARP, TKT,
TMEM70, TOB1, TPD52L1, TXNRD1, UCP2, VAT1, VWA5A, WDTC1, WFS1

Down-regulated or lower (82):
COL1A1, HSPA8, NDUFB2, DMTF1, CXCL10, ASNS, DCTD, GSAP, MICALL1, NFKBIA, TIMELESS, CBR3, TBX2, BGN, SYNM, SUMO3, PDGFC, COMT, PPIF, KRT5, HNRNPH1, SORBS3, COL5A2, ACYP2, KRT17,
PPIC, IGFBP6, COPS7A, LOX, MSRA, PLP2, SLPI, SELE, ERG, MECOM, S100A2, ACSL1, OAS3, ZMYND11, CXCL11, DKK1, COL6A2, ELN, RCN1, NIBAN1, ADI1, PDE4DIP, SNRPB, GRWD1, RPL10,
F3, AMIGO2, ILF3, OAS2, CCL2, PLTP, AGA, GRB10, LOXL1, HERC6, HACD1, CD58, XBP1, RPS11, OGT, MTHFD2, TARBP1, GBE1, ICAM1, PDGFA, NNT, TSPAN8, KEAP1, PTX3, MARCKS,
CALML4, P3H2, PLXNA1, EGF, PGM1, LIMCH1, CDKN2C
